LJP008 HEPG2 24H-GSK-1059615-1.11
Homo sapiens, Enrichr library LINCS L1000 Chem Pert

Set type: genes differentially expressed after treatment with a drug or compound
Resource: https://clue.io/

Up-regulated or higher (52):
- PDGFC (platelet derived growth factor C)
- ERBB3 (erb-b2 receptor tyrosine kinase 3)
- NEDD9 (neural precursor cell expressed, developmentally down-regulated 9)
- BEX4 (brain expressed X-linked 4)
- TM4SF4 (transmembrane 4 L six family member 4)
- RHOV (ras homolog family member V)
- GAS1 (growth arrest specific 1)
- PCGF2 (polycomb group ring finger 2)
- PAPSS2 (3'-phosphoadenosine 5'-phosphosulfate synthase 2)
- PHKA1 (phosphorylase kinase regulatory subunit alpha 1)
- SPOCK1 (SPARC (osteonectin), cwcv and kazal like domains proteoglycan 1)
- COL11A1 (collagen type XI alpha 1 chain)
- PTGIS (prostaglandin I2 synthase)
- PIH1D1 (PIH1 domain containing 1)
- NELL2 (neural EGFL like 2)
- NIPSNAP1 (nipsnap homolog 1)
- EDN1 (endothelin 1)
- ASPN (asporin)
- NPTX2 (neuronal pentraxin 2)
- CAMK2N1 (calcium/calmodulin dependent protein kinase II inhibitor 1)
- SEL1L3 (SEL1L family member 3)
- CPD (carboxypeptidase D)
- STAR (steroidogenic acute regulatory protein)
- AOX1 (aldehyde oxidase 1)
- FOXO4 (forkhead box O4)
- TIMP3 (TIMP metallopeptidase inhibitor 3)
- TNFSF10 (TNF superfamily member 10)
- MXRA5 (matrix remodeling associated 5)
- TXNIP (thioredoxin interacting protein)
- LGALS8 (galectin 8)
- BDH1 (3-hydroxybutyrate dehydrogenase 1)
- PYGL (glycogen phosphorylase L)
- PEX11A (peroxisomal biogenesis factor 11 alpha)
- ATP9A (ATPase phospholipid transporting 9A)
- PXDN (peroxidasin)
- ASAP2 (ArfGAP with SH3 domain, ankyrin repeat and PH domain 2)
- CCN2 (cellular communication network factor 2)
- CDK14 (cyclin dependent kinase 14)
- COLEC12 (collectin subfamily member 12)
- PER1 (period circadian regulator 1)
- DAB2 (DAB adaptor protein 2)
- ZFPM2 (zinc finger protein, FOG family member 2)
- WDTC1 (WD and tetratricopeptide repeats 1)
- ADH1B (alcohol dehydrogenase 1B (class I), beta polypeptide)
- TWF2 (twinfilin actin binding protein 2)
- HEG1 (heart development protein with EGF like domains 1)
- XYLT1 (xylosyltransferase 1)
- S100P (S100 calcium binding protein P)
- PBX1 (PBX homeobox 1)
- HSD17B11 (hydroxysteroid 17-beta dehydrogenase 11)
- PDK4 (pyruvate dehydrogenase kinase 4)
- GZMA (granzyme A)

Down-regulated or lower (39):
- SERPINB2 (serpin family B member 2)
- S100A2 (S100 calcium binding protein A2)
- MLEC (malectin)
- C1orf116 (chromosome 1 open reading frame 116)
- CA12 (carbonic anhydrase 12)
- SPRR1A (small proline rich protein 1A)
- HMOX1 (heme oxygenase 1)
- KRT15 (keratin 15)
- KRT14 (keratin 14)
- PGAM1 (phosphoglycerate mutase 1)
- POLE2 (DNA polymerase epsilon 2, accessory subunit)
- AREG (amphiregulin)
- MRPL19 (mitochondrial ribosomal protein L19)
- CHORDC1 (cysteine and histidine rich domain containing 1)
- GRWD1 (glutamate rich WD repeat containing 1)
- DDIT4 (DNA damage inducible transcript 4)
- IDI1 (isopentenyl-diphosphate delta isomerase 1)
- NOL3 (nucleolar protein 3)
- COL4A6 (collagen type IV alpha 6 chain)
- BLVRB (biliverdin reductase B)
- PTHLH (parathyroid hormone like hormone)
- APIP (APAF1 interacting protein)
- TFRC (transferrin receptor)
- SPP1 (secreted phosphoprotein 1)
- SLC2A1 (solute carrier family 2 member 1)
- AQP3 (aquaporin 3 (Gill blood group))
- TUBB2A (tubulin beta 2A class IIa)
- AK1 (adenylate kinase 1)
- ATP5MC1 (ATP synthase membrane subunit c locus 1)
- PDHX (pyruvate dehydrogenase complex component X)
- ODC1 (ornithine decarboxylase 1)
- EREG (epiregulin)
- HSPA14 (heat shock protein family A (Hsp70) member 14)
- HILPDA (hypoxia inducible lipid droplet associated)
- PHLDA2 (pleckstrin homology like domain family A member 2)
- NKX3-1 (NK3 homeobox 1)
- RAD51C (RAD51 paralog C)
- TCFL5 (transcription factor like 5)
- MAPT (microtubule associated protein tau)
